# GSE224096 1 V 0 COCAINE HUMAN

Organism: Homo sapiens
Source: Enrichr library RummaGEO DrugPerturbations 2025
Set type: genes differentially expressed after treatment with a drug or compound
Resource: https://rummageo.com/

Up-regulated or higher (1198):
MRC1, TOLLIP, RBFOX3, LMBRD2, DNM1, SOX17, EIF4E1B, PDE6H, ZNF541, FREM3, MYBPHL, PAH, SCN2A, ITPR1, PDE8B, CPLX3, HCN1, KCNK4, SLC7A14, FBXO2, PPP3R1, NPAS2, GRM4, RTBDN, TGFBR3L,
GNPTG, TVP23A, OTUB1, ZNF747, KCNAB1, CD86, SPRYD7, PRKCG, NAPG, TRPM2, ARRB1, FATE1, ANKDD1A, ADRA1B, ASPNAT, RAPGEF4, AJM1, PARVB, RAB40B, PLPP7, EPDR1, TUBA8, CTXN3, SPRYD3, SOD1,
EPN1, GNG7, CAMK1, SMIM43, MAP6D1, QTMAN, MAGIX, CYS1, PTPRR, RHEBL1, ZBTB4, EFHD2, SSTR4, DENND6B, RND1, INSYN1, MCOLN1, CRACDL, EPB41L1, FAM163A, ADAM11, IPO13, B3GNT4, CFAP410, LNX1,
SDR16C5, GRAMD1B, CLIC5, VAMP4, TMPRSS4, JAKMIP1, C1QTNF4, ARHGAP22, MROH1, SEPTIN5, NECAB1, SHFL, ATP6V1D, CLVS1, RARB, ARHGDIG, CTXND1, MAST3, MINK1, CCR6, MAP7, ZNF575, BNIP3, EVI2A, HMOX2,
HSPB2, METTL21C, C6orf136, SHANK3, NEURL1, ACVR1C, LASP1NB, FGF12, CHRM1, MOV10L1, AVPI1, ASTN2, OSTF1, RCVRN, MAP3K10, HTR2A, GUK1, ADORA1, RIPK2, STAB1, KNDC1, SHROOM1, FGF20, ENO2, ITPKA,
ABHD8, TSPAN7, MOB2, OMD, N4BP2L1, CYP46A1, WIPF3, FNDC4, TMEM163, OPALIN, MGST3, NAAA, NRG2, CCM2L, TBR1, P2RX7, ACTA1, GPD1, CLIP3, MAPK8IP3, OVOL2, C1QC, MAPK8IP1, SELENOW, APOL2,
RASGEF1A, MPO, TOM1, NUPR2, DNAJC5G, BORCS8, GALNTL5, GLS2, ZNF662, PNKD, TRIM29, SLC25A4, RNASE1, SNCA, DUSP2, GNA15, SYNDIG1, LRRK1, ZNF365, NPTN, CRHR1, NDRG4, CCDC106, SIRPA, KCNF1,
CPLX2, KCNS2, RETREG2, PSORS1C1, ARRDC2, WBP2, TEX29, PNPLA7, TMEM268, RTN3, EMCN, ATG9A, GABBR1, CSF2RB, DMTN, MMP24OS, LRP1B, GPR155, TDRD9, ZBTB7A, NDEL1, ASGR2, APBB1IP, HAGH, ACHE,
IL34, FGL1, RTN4RL1, ACOT8, TNR, STAC2, HSD11B1, MAL2, B4GAT1, MOCS2, ZFR2, TNK2, HOOK1, HSPA12B, GAS6, NECAB2, PYDC1, GOLGA6C, CHN1, KCNIP2, TANGO2, GPRIN1, ZNF831, GABRA5, BSCL2,
LRFN2, PPP1R3F, NXPH3, FMNL1, GALNT9, HSBP1L1, TICAM1, LY86, ARL8B, KCNMB3, AZGP1, DYNLT3, EPHB6, CASKIN1, GJC2, ANKRD29, CYRIA, LYSMD2, AKTIP, SH3GLB2, DRGX, MYPOP, HSPB3, SKAP2, FBXO44,
CA4, ATP13A2, CAMK1D, CHEK2, PRNP, KBTBD12, FA2H, DGKZ, TRHDE, FBXL16, RASL10A, PRKACB, DLK2, CYP17A1, IGIP, INPP1, CAMKK2, RHCG, ZHX3, TYROBP, CHRNB3, ALOX15B, PEX11B, TMEM240, RASD2,
PPP1R13B, GIMAP1, HPGDS, ASTL, LDOC1, IGSF21, LARP6, EPHX4, DNAJC5, ATP6V0A1, AIF1, GALNT8, SNX21, SQSTM1, SIDT1, CARMIL2, HDAC11, CNTNAP1, FBXW7, SHE, SERP2, CYP4X1, PCDH1, SFTPC, KIF1A,
PHF24, FRMPD2, ST8SIA3, LILRA1, TPPP, GIMAP7, SGPP2, SLC26A4, SYT16, NDUFB9, KLHL2, PEBP1, ZFYVE28, NUDCD3, NCKIPSD, SLC39A3, BCL11B, DRD1, EPB41L4B, ABTB1, ISCU, EHD3, COPS7A, PPP3CA, MIB2,
MT1M, CAMK2N2, SPTSSB, FAM43B, MYH14, NIPAL2, CALM1, CISD1, NDUFV1, KRT86, BEND6, AGAP2, SCAMP5, PPP2R5B, ABHD6, RXFP1, TSTD1, FBXO32, SCG5, NCS1, DNAJB2, CX3CL1, MLXIPL, ZNF483, SPOCK2,
MLF2, GRM1, SPRN, KCNIP3, ANK1, GAS2L1, C1orf94, SH3GL2, CBLN4, CKMT1B, PNMA8B, EVI5L, KCNQ5, MNDA, TAPT1, CALM3, F8, RGS7, JADE2, PKP1, ADCY8, VAMP1, PNPO, HARS1, TPD52,
TBC1D17, NDRG1, CAMKK1, DOC2A, WDR7, TAFA2, NAP1L2, MAN1C1, SMIM44, TSLIG3C, OAZ1, P2RY12, NEUROD2, RASGEF1C, NRG3, KCND2, CHRM3, NR1H2, MAP1LC3A, FMN2, DDO, KCNAB2, DTNB, GRHL2, ERICH3,
CACNA1F, HPCAL1, TNFSF8, SLC66A2, NPBWR2, LRRTM3, GARIN5A, TPRG1L, REEP2, NAP1L5, STEAP2, KRT81, KLK5, DVL1, GPIHBP1, ARHGEF4, HTR5A, GABBR2, SFRP5, DPT, SLC17A6, MADCAM1, VSTM2L, ROGDI, TCEAL5,
CAMK2G, COBL, CLEC14A, KLHDC9, TAFA5, DEGS2, MGLL, SLC17A7, TAFA1, MICOS10-NBL1, SUSD4, CD163, CHRD, FAM163B, MAP1LC3B, ENTPD6, ASIC2, HFE, ENTPD3, FGF22, CHRNA2, RAP1GAP, HR, CLEC9A, EPHA6,
SIAE, MEF2C, CD244, FAM81A, LMO7, HABP4, VSTM2B, TMEM171, PDK2, RHOV, ATOH7, MAPRE3, THRB, ACTN2, SERPINB2, MAPRE2, CRYBA2, FLOT1, TDRD10, SLC22A17, LMTK3, NALF1, MAOB, EMX1, HPCA,
FBXL15, PDE1B, HHIPL1, NGEF, CPNE6, GNPDA1, MOBP, NR3C2, CCDC85B, LORICRIN, SPHKAP, VAV1, KIAA0319, EGR3, ELANE, LCNL1, SYP, PEX5L, RHBDL1, HLF, ZER1, SLC45A1, AQP9, FCGR3B, F12,
DUSP28, GPR34, FOLR2, GFOD1, CDKN2D, PRRT1, CRLF1, UBE2QL1, KCNJ3, OTUD7A, ABCA3, LMTK1, ADAP1, ITGAX, NHERF2, LOC112694756, TMOD1, CAMTA2, EVA1C, GIMAP8, SSTR3, GUCY2D, SGTB, C3orf18, SYNGR3,
GABRA1, DIRAS1, PINK1, BCL2L2, MCF2L2, MALL, SCN4B, UBXN6, STXBP5, RAB3A, ACY3, NDUFS7, FGR, ANKH, NCEH1, NCAM2, PPP1R7, YJEFN3, RGS11, CLSTN1, PPP1R9B, AIFM3, CEP15, FAM149A, KCNH5,
DLEU7, SOHLH1, MAP3K5, BEST2, SYT7, KLK10, PLAAT3, EMC3, SHISA6, HYCC2, LY6E, BARX2, PWWP4, PGBD5, KIF20B, RHOD, MAGED4, ZNF653, MPC2, GREM2, NKX6-3, NPDC1, SMARCA2, KCNK9, FIS1,
TSPYL1, HERC6, GNAZ, C3orf80, IDNK, MKX, PDGFA, UCMA, STX1B, ELMO1, CADM2, CKMT1A, ARAP2, CNRIP1, AAK1, SLC25A22, PITPNM3, PRSS3, KRT5, CEP170B, ABLIM2, IL17D, RAB26, CPNE5, CBX6,
FABP3, ABR, PELI3, NDFIP2, CCDC149, GDI1, SMIM24, CLPTM1, TCEAL1, TMEM150C, WDR45, UBL7, IL36R, WNT2, HTR4, CD53, DDN, FBXO40, IGFBP1, GHDC, NPAS1, LZTS3, SLC22A15, CA7, FKBP8,
GRK2, ADGRB2, PNMA3, DOHH, OGDHL, NDUFB2, FBXO27, ABCB9, NPTXR, ST6GALNAC6, SH3GL3, BSPRY, MX1, CCDC3, RETREG1, ROBO4, EPB41L3, COX6C, GFRA2, MCHR2, KRABD1, FADS6, PITHD1, HS6ST3, PDZD7,
P2RY13, ESAM, ZBTB47, PHACTR3, SMKR1, TRADD, SLC6A12, ATP6V1G2, CBX7, GIMAP2, ADAMTS8, MRGPRE, C1QB, CHMP4B, GFRA4, TESPA1, PREPL, NRN1, RAPGEF5, FN3K, BRINP2, PDZD4, NSMF, CLCA4, FFAR4,
TCEAL6, SNX10, ATG7, COX14, RNF208, MT1H, ADGRL1, NGB, VAMP2, HLA-DRA, LMO4, LRTM2, MIGA2, HRH2, PDXP, MAG, CAPSL, ADIRF, ANKRD34A, SPI1, MEPE, GPR22, MOG, NGRN, DRD5,
KLF9, ALAD, RTN4RL2, VSNL1, OLFM1, PRRT2, SYNGR1, ATP1A3, DHRS7C, ABCG4, NKIRAS1, SLC2A13, BRINP1, ZDHHC14, CPLX1, IPCEF1, CAMK2B, KBTBD11, RAPGEFL1, CDIP1, RBP4, PIANP, ATP6V1E1, GUCY1B1, ATP6V0D1,
RNF187, NAPSA, EHBP1L1, CPEB1, ADORA3, HTR1A, CASP1, TMEM125, TMEM275, APLP1, MRAP2, TNFRSF14, SMAP2, CGREF1, YWHAH, TMIGD3, SLC9A7, RIT2, TUBA4A, KIAA1614, BHLHE40, RAB40C, SLITRK4, IFI6, TMEM205,
TUBG2, OAT, KLHDC3, SEPTIN4, OLFM3, DNAJC30, ITM2A, PSMG3, NPM2, KCTD16, GPD1L, HCN2, PLCB1, SLC22A4, LY6D, BTBD8, STXBP1, SLC6A7, ENTHD1, CHRNE, TAGLN3, SYN1, MICU3, CDKL5, TYRP1,
ADCY2, PLCXD3, DPYS, TMEM235, SNAP25, GIMAP4, PRKCE, CCDC92, C11orf68, SPATA31C2, SPATA2L, CARTPT, AGAP3, BMPER, GPX3, TMEM74B, C14orf180, CABP7, SYT12, MTURN, TEF, GIMAP6, ASPHD1, PLEKHM2, COL16A1,
RFLNA, FAM131A, YPEL3, TIPE3, ATP6V0B, PCP4L1, KLC3, BUB1B-PAK6, RPH3A, MGAT5B, RET, SERGEF, TSPYL2, OSBP2, RGS4, RASD1, RIMS2, SPTBN4, RNF11, RTL8C, KCNV1, MRAS, HSD11B1L, IDH3A, TMEM59L,
PPP2R2B, C2CD2L, HOPX, LCP2, PLAAT5, CPAMD8, ST6GALNAC1, PNPLA6, CIMIP2C, RASGRP2, SNPH, FAM131C, ANKRD34C, NIPSNAP3B, SV2C, ICAM5, PABPC1L2A, CYTH4, DKK3, EEIG1, TSR2, SLC24A4, CACNA2D1, TOM1L2, CABP1,
KCNT1, CA10, DEAF1, STUB1, SERPINI1, SYNPO, ZFAND2A, ARHGEF3, MAPK3, FAIM2, GLRB, CEND1, MAPK9, DNAJA4, TRIM72, IMP4, ATP1B1, SLC60A1, GABRD, CREG2, LGI3, SDCBP2, GNG13, KCNMB4, PPM1J,
NANOS1, CLEC2L, TMEM179, SPTAN1, ANKRD35, SYT1, IQSEC2, CORT, NAPB, GABRA4, SPMIP6, KCNK7, P2RX6, RASAL1, TNFSF12, BTBD16, PNCK, TBC1D30, SPATA31C1, SERINC3, NECAP1, GOLGA7B, RGS14, STMN3, TRPV6,
ANKRD24, CYB561, NT5C1A, GHITM, MYH7B, ATP6V1H, GOLT1A, ST3GAL5, HAPLN4, CAMK2N1, PDE4A, SYT3, RBFOX1, GNG3, HTR1E, PRDM8, STOML1, AGPAT3, EGR4, MATK, SMIM10L2B, RCAN2, PRKAR1B, KCNN2, ACO2,
PPP1R12C, CPEB3, VSIG4, P2RX1, PPP1R11, KHDRBS3, IDS, HNRNPA1L2, SYT5, NEUROD6, COPRS, MISP3, SEMA6B, SLC30A3, SULT4A1, SMIM45, CTSD, CACNG3, ABCA2, WDFY4, SEC14L5, CPNE9, LDB2, RTP4, EEF1AKMT4-ECE2,
PCDH9, NCF4, CHST1, PPP2R2C, METAP1, SORBS1, DOCK9, RTN2, GRINA, SEZ6L2, CIDEA, NPTX1, CACNB1, VIT, ADPRHL1, MESP1, ICA1, SPATA2, KCNJ4, TRIM54, ARFGEF3, JOSD2, ARHGAP24, DEXI, PTK2B,
ADGRF5, ATP6AP1, MYADML2, BAIAP2L2, CLEC4G, CACNB2, TSPOAP1, CHST8, MSRA, ENSA, PDXK, NLRP3, RFPL2, TDRD5, KCNK13, LYPD5, APBB1, RNF157, TAMALIN, SLC12A5, STX1A, SOD2, OMG, TMEM215, KCNH3,
UNC5A, IGF1, B3GALNT1, SV2A, ANO3, LINGO1, CDK5, NUDT4, ZACN, CFAP74, CTNNA2, NCDN, ABHD12, CLRN3, PPFIA3, TMEM25, AP2M1, MBLAC1, DGKG, RUSC2, AK1, P2RY14, SPEF1, LIN7B, P4HTM,
UBE2E2, PTPN20, SGCD, ARF3, IGSF8, ABHD12B, COX4I2, NEU4, BEX4, SERINC1, FSTL4, KIAA0513, ZNF804B, BRSK1, AKAP5, MIGA1, APOD, GPR158, ROS1, THY1, ARHGEF37, MARCHF11, RAMP3, SEMA7A, MS4A8,
ATP6V0E2, SYN2, IGFBP6, PRKCZ, ADRB1, LCN8, C11orf97, CEBPA, FDX2, GPR162, SYCE1, CCDC28A, SLC24A3, TMEM38A, SLC2A9, PTGES2, UBALD1, CNTN1, FHIT, SNCB, RHBDD2, BHLHA9, PLXDC1, CACNA1A, ARHGEF15,
BEX2, SLC4A3, BIN1, BDH1, NOL3, SCN1B, LGALS8, KL, PIP5K1C, PTER, RAB6A, MYH7, RMDN3, GKN1, NDFIP1, PABPC1L2B, FAM174A, LYRM9, SHISA4, C1orf115, PACSIN1, PPM1K, EXTL1, REEP5, MAP7D2,
ELOVL4, DPEP2, MAPK8IP2, SEPTIN8, PPARGC1A, NFIX, GPR68, SPINT2, TUSC2, CHGA, SNX32, UBL4A, B3GAT1, CDIPT, DDRGK1, THRA, PDE2A, LRRTM1, NRSN2, DIPK1A, TK2, FBXW5, GABRB2, KCNQ3, MRTFB,
TEX2, TNFRSF18, UNC13C, ATP6V0C, PVALB, DACT3, TMCC2, KLK6, SNCG, FGB, PHYHIP, LRRK2, CAMK1G, MDH1, ITGAM, CMYA5, BEX5, VWA5B2, GNA14, AZIN2, VXN, SLC25A45, AK5, SLC35F3, PANX2,
CYGB, SNRPN, CCM2, KCNC4, CRY2, KCNS1, CALY, TMEM130, TUSC1, CSGALNACT1, PROC, GMFG, KCNK1, HCK, ETS2, ATP6AP2, AGFG2, RAB22A, CCR1, SELENOM, NKAPL, ITPK1, FUT1, C1QA, DHX34,
CLTB, SLC38A11, RGS18, NRGN, ZMYND12, SPTBN1, TMEM63B, ADAMTSL2, C5orf47, KIFC2, AMZ1, SGIP1, MYRIP, PRUNE2, GSG1L, CDA, PNPLA5, FLG, GLT1D1, MELTF, PLD3, GPR176, PPME1

Down-regulated or lower (1139):
UBXN2A, MXD3, ABCB7, USP3, EXOSC9, CEP78, SP3, TRIM33, LRRC17, PIMREG, HMGXB4, CTBP2, RARS2, USP49, KIF18B, B3GNT5, CPSF1, PDCL, MCUB, E2F5, CHD7, BAG6, SQLE, MYO1B, PHTF2,
CCNB2, UXT, EXOC5, STK36, CBX1, RHNO1, HIC2, PPP6R3, POC1A, SRP72, PAXBP1, CCDC138, COIL, ZNF367, MEST, MACROH2A2, LDAH, MAML1, WAPL, KMT5C, DVL2, CHD1, TPX2, TRIM59, SINHCAF,
MMAB, ACVR2B, SMARCC1, THOC1, SERBP1, ZNF300, ZBTB12, OTX2, PTCD3, GABPB1, ARHGAP17, C11orf58, BTBD7, TICRR, RMI2, E2F7, SMC1A, H2BC9, KNOP1, RPS2, SALL2, DHX15, EIF3D, ARHGAP28, LSM14A,
RPSA, AGBL5, ETAA1, BTN3A3, C4orf46, CKAP5, NBPF10, NUDT19, RPL5, POLI, HNRNPD, CKS2, HAUS6, ZNF431, G3BP1, HMGCR, POC5, PANK3, HDAC2, CCDC18, ZNF107, RUMY2, GTF2IRD1, SEC24B, CNTROB,
LTA4H, NUP54, PPP1R14B, ZNF260, THAP12, SUPT20H, HMGN1, MED17, WDR11, NEMP1, ATAD2B, KNL1, UGDH, FMC1-LUC7L2, SETDB1, TXLNA, ANP32A, PDPN, AURKA, XXYLT1, NDC80, PLK4, PDE7A, RUMY3, TOX3,
BOD1, OIP5, PHF5A, ZFHX3, QARS1, CDK1, SHCBP1, CNOT1, WDHD1, WDR76, KATNBL1, CDCA5, BCHE, ATP11C, ZNF200, MKI67, TK1, CPSF3, NUDT5, NCBP3, CEP44, IST1, MOB1A, NPM1, MCM3,
SRSF3, CNOT9, TMSB15B, CCNB1, RLF, VCAN, PLK1, SKA2, FRYL, EPB41, AMMECR1L, MCM10, S100PBP, NASP, GJD3, ZNF146, ABL1, ZBED4, IFT56, FANCA, MBD4, TMX1, DOT1L, ZKSCAN2, HASPIN,
TOP2A, TMEM209, ZNF629, CNOT2, DNA2, KIF18A, TMEM67, KANSL3, HEATR6, CENPA, SIN3A, DYRK2, TSPAN18, PAICS, TNKS2, TUBB, LYPLA1, USP32, HIP1, TARBP2, ATP11A, SRSF10, MPZL1, WDR70, TMEM218,
QTRT2, BCOR, EED, DCAF16, KIF23, IGSF9, RDX, TEAD2, GALNT15, PLCG1, IGF2R, NCAPH, NARS2, MAP4K5, PLEKHA8, NRM, GALNT1, LHX5, PABPC1, BCL9, PPP4C, GEMIN2, EIF4EBP1, MEX3B, CKS1B,
RAD51AP1, TBC1D31, DSG2, RNASE3, EHMT1, DNAAF2, MTBP, ZNF286A, DCP1A, CCNG1, ZNF532, RBM12B, CDCA7L, FOXB1, JADE3, FZD2, CDH2, RBL1, ZNF518A, PPM1D, LRR1, ZBTB9, IREB2, CELSR1, TUG1,
POFUT2, RPL7A, PRKX, NUP133, TDP1, TRDMT1, ZGRF1, PTTG1, ACOD1, TROAP, SLC30A6, SPICE1, ATAD5, RPL10A, GNPAT, EMSY, ACLY, NFYA, IGFBP2, ADNP, KLHL23, ZNF608, SNRPD2, RPN2, QSER1,
SRGAP1, MACROH2A1, SOX3, RFC5, NUP160, SOX1, ZCCHC3, NUP98, ZNF664, CPSF2, DDX39B, CMTR2, KDM1A, SNRNP48, PIBF1, TRIM24, SRSF1, BRD7, WDR36, METTL17, SCLT1, WSB1, BZW2, NKTR, RFWD3,
CDK4, ADSL, LCOR, GABPA, BIRC5, SRSF6, ZBTB10, CCNT2, SNRPE, LMNB1, NCAPD2, UBXN4, FOXO3B, KIF24, MAPRE1, ZC3H18, THOC2, ODF2, RAI14, SRSF11, RTTN, SNRPB, HNRNPLL, PHIP, POLD3,
PLAG1, CDK8, MTA2, CDCA2, PCBP2, CBX3, CDCA8, BAZ1B, SOX12, CTCF, SUCO, CCDC77, RAD52, POLH, CCAR1, IGDCC3, CPXM1, FUBP1, SAAL1, LRRC42, ACTL6A, RPIA, RBBP4, KDELR1, KIAA1958,
NBPF12, CCNL2, STK38, CDKN3, CCDC117, COASY, PBK, ZNF322, GINS3, PARP4, PHGDH, POGZ, RBM25, JMJD1C, E2F8, IVNS1ABP, TTK, SENP1, FOXP4, INTS7, DAND5, TUT4, NRAS, CRACD, SMC3,
CHEK1, MSH6, ZMYM4, FLVCR1, BORA, NAP1L1, SMARCB1, HNRNPH3, FXR1, HYCC1, SPC24, SPG11, PRIM1, RBMX, PSMC3IP, NELFCD, HJURP, CCDC14, CTDSPL2, TMA16, ZBTB34, ABCD4, CMTM3, HNRNPL, PHC1,
SNRPB2, CENPE, MARCKS, EPB41L5, UGGT2, PATL1, NHEJ1, F2R, BRCA1, LIPG, SNRNP200, CHTF18, TTC31, ZBTB26, DESI2, AAAS, OSBPL9, ENTR1, MCM5, SRSF9, SET, DDX20, PLAGL2, ZNF738, BUB1B,
ZNF219, LRP6, XPO5, AK2, PRR11, CENPL, B3GALNT2, TTC23, HAT1, EEF1B2, PHF12, ZNF69, TBC1D16, CDAN1, ZNF451, AIMP1, EML4, BUD13, PTMA, FZD9, COQ5, STON1, TCF7L1, G2E3, DCLRE1C,
AP3B1, EWSR1, ZNF207, INTS14, RBM33, ACTG1, SGO2, EP300, NSMCE4A, AFG2A, CENPH, FNBP4, AKR1A1, RRM1, PRC1, FBXO5, FANCD2, DONSON, SMARCA1, XPO1, ATP6V0A2, FANCG, DCAF15, CD276, EXOSC8,
TTC28, ADAM10, MIS12, RANBP17, PPP4R3A, TMEM106C, EXOSC10, RUVBL1, ARHGAP19, NSD2, PBX3, WDCP, LCORL, RALGAPA2, TP53, CPSF7, GAS2L3, CEP85, FANCE, CCNJ, ZCCHC4, USP1, KNSTRN, GPC3, ZNF462,
NAA16, POLK, RFX7, HNRNPA3, EZH2, STK33, LIMD1, CDC25C, RFC4, BUB1, EDC3, NUF2, SEMA5B, NEDD4, TCF19, BCORL1, ARGLU1, CCDC15, GATAD1, PROSER1, OTULIN, ADAM17, SEC11A, RTKN2, BRIP1,
VPS54, DENND6A, TNFRSF10B, CENPV, DEK, TOP2B, UNCX, MEIS1, ANKHD1, NUP62, ZNF496, SOX11, DNAJC5, CBX5, CHD4, NVL, IGF2BP2, ZNF143, RMP64, ENAH, CAPZA1, RNASEH2A, NIPBL, CDC5L, FOXM1,
STIL, CDCA4, MIS18A, MLLT10, CDCA7, CBX2, TIMELESS, TAF2, RSPRY1, CDCA3, NMU, INTS2, QSOX2, CDC23, UBE2T, ELMOD2, ERI2, MFAP3, RMI1, MCM7, HSD17B7, DCLRE1B, CSTF3, ZIK1, CENPK,
MGME1, CEP57, RSF1, ZNF649, RNF2, SNRPC, GTF2E1, IFT81, TMPO, BRD1, VAT1, HNRNPA0, GMNN, PLEKHG2, MSI1, COMMD2, POLD2, CEP128, DIDO1, SLC4A7, NUP188, TRIM28, CD24, PAPOLA, UIMC1,
HNRNPR, RAVER1, FANCC, C1QTNF6, DNMBP, ENOSF1, TSEN15, GPR161, GDI2, C21orf58, MIB1, MEGF6, FGFBP3, SLAIN2, P3H1, SPAG5, E2F6, CCNJL, STARD9, SKIDA1, AFDN, GTF3C3, USP24, HNRNPUL1, CRNKL1,
HNRNPA1, SIKE1, SNAPC1, TYMS, ASPM, ISYNA1, ITGB3BP, HMGB3, AHCY, CSNK2A2, AEN, DEPDC1B, ZNF813, SPDL1, PPP1CC, RCC2, TDG, FAM111B, AREG, ZNF618, BLMH, KDM5B, PIF1, CEP95, TCF12,
DPP3, DBN1, KATNA1, RBM12, SLC25A21, LEPROTL1, ALYREF, NUSAP1, SMC4, ZNF22, RBBP9, ATAD2, ZBTB39, HNRNPC, PNN, CASP3, FUS, SMAD4, PCNX4, PLAA, IGF2BP3, LRBA, TRAIP, ZNF3, PRRC1,
SF3B3, DDX19B, PHB2, EDA2R, TRAFD1, AGO2, LLGL1, PRMT1, ZNF93, EFNB1, SLC39A6, SLC25A15, MPHOSPH9, SMCHD1, TOP1, MMP11, OXSR1, SLF2, MANEA, APEX1, LDLRAD3, DCAF7, KIF11, ACIN1, ECT2,
UBTD2, ZWILCH, NIPSNAP1, NUP43, POLD1, ZKSCAN8, PCLAF, ARL5B, TAF1A, CEP295, PTK2, N4BP2, KHSRP, NONO, RCC1, CEP135, LRIG3, BRD3, ARHGAP11A, KNTC1, NHLRC2, KIF15, HNRNPU, CDC25A, ZNF616,
PDS5A, BUB3, ZNF281, MAD2L1, LRRC3, USP6NL, MCM4, NAA40, ALDH18A1, NXN, MLEC, SDC1, MCM8, PARP1, GEMIN5, RACK1, SREK1, PKN2, MELK, CNOT6, SERINC2, CENPN, ZCCHC9, CEP192, CKAP2L,
NCSTN, GSTCD, THG1L, ERLIN1, RPL7, DNMT3A, UBE2J1, TCERG1, PARPBP, SFPQ, EIF4EBP2, NEUROG1, KHDRBS1, ZKSCAN3, CMTM6, CCNL1, TPR, NT5DC2, H2AX, SKA3, DPYSL5, SPC25, EIF3M, NUFIP2, KDM3B,
TELO2, SNRNP40, PYCR1, MIS18BP1, PGM2, MAN2B1, SRBD1, FBXW8, HMGB2, ZNF516, KANSL2, DHFR, CNOT10, SAP130, DKKL1, ROBO1, MTF2, EEF1A1, KIF20A, SNRPA, ZCCHC8, NUAK2, PATZ1, ARID2, CHRNA5,
SNRPF, PHF8, TFG, HDAC1, RAD21, LRCH3, NAGA, MARCHF7, BCL2L11, HDGF, SEPHS1, HNRNPA2B1, MKS1, ZWINT, SGO1, RCOR1, ZNF480, RAB33B, DCHS1, SACK1D, SMARCE1, ERI1, DICER1, PHACTR4, KDM5A,
GTSE1, PRPF39, MSH2, E2F1, TET1, NUP107, RYK, ZNF85, SMAD5, HMGN2, LOXL3, SEC24A, MN1, RPS3, ASXL1, TSPAN6, UBR5, NCAPG2, PTK7, CTNNAL1, ABCC1, PABPC4, CDC7, KIF22, ZNF521,
RPLP0, SEPTIN10, CNTLN, BAZ1A, EPHA3, DDX52, PRIM2, DTYMK, YTHDF2, FNDC3A, EIF4A1, SMARCA4, DCAF12, POGLUT1, TACC3, OSBPL11, SMARCA5, TMEM97, CYFIP1, CAPRIN1, ATM, JARID2, ZNF45, COL4A2, ADH5,
BTAF1, PNISR, SUZ12, MEX3C, OSTC, MED23, ILF2, MYCL, SOCS4, HNRNPK, CASP2, DIP2A, TP53INP1, ALMS1, BLOC1S5, ZNF43, MEAK7, MTAP, UHRF2, BRWD3, BLACAT1, AQR, TLE4, LRIG1, PTBP1,
FGD1, MIER3, HADH, ICE2, CDC20, SPIN4, XRN2, DNMT1, XRCC5, ZNF561, SDK2, CDT1, DDB2, MINPP1, KIFC1, ANP32B, NIN, INTS8, FANCI, WDR75, ADA, NUP35, ST8SIA2, PNRC2, DHX40,
SLC25A13, SCAF4, PEG10, TFDP1, KPNA2, HNRNPF, RAD54L2, CREB1, RB1, DBR1, ZMYM2, TRIAP1, CDK2, ARL6IP6, TRRAP, ZNF724, IGDCC4, C16orf82, TGFBR1, TIA1, PSMA4, SHKBP1, EIF3E, ILF3, NOL11,
PBRM1, ZNF551, CNOT12, CBL, RUMY1, FBL, NFRKB, USP42, TUBGCP3, ASCC3, MRE11, UNC119B, NINL, DCBLD2, CDK5RAP2, FANCL, POGLUT2, NCAPG, CECR2, SLC37A4, YBX1, DHX9, NES, ZNF121, PSMA2,
MEX3A, CKAP2, PXDN, LSM2, SMC5, HAUS1, RBM4, DDX11, FBXL12, ZNF280C, FDFT1, CPNE1, PCF11, UBE2C, ELAVL1, NUP37, ZNF678, SMARCAD1, SUV39H2, POU3F2, ZNF28, GINS1, TNPO1, ESCO2, ZNF660,
MARCHF5, LIN9, HAUS5, LBR, MSH5, MTFR1, AGPAT5, RACGAP1, RBM27, MCMBP, STK39, C18orf54, EME1, MCM6, IQCB1, GINS2, ZNF254, UBA2, ERCC8, ORC6, CTDSP2, ESPL1, GLB1, SEPSECS, LMNB2,
CENPU, GPBP1L1, FCF1, NEDD1, UBE2R2, SF3B1, POLDIP3, VAV2, TGIF2, UBA6, DERA, ZNF507, POLE, NKAIN1, KAT6A, USP39, IMPDH2, STX2, VIRMA, RAD54L, UHRF1, GART, TRA2B, MBTD1, DDOST,
TTC17, DHTKD1, P3H4, KIF2C, TEX9, PIP5K1A, CHEK2, XPR1, JPT2, PTBP3, SETD5, WDR33, RTRAF, WRN, RBBP8, SYNCRIP, HELLS, NCAPD3, IDH1, SCAF11, DLG5, TIAL1, CHAMP1, PRPF40A, ZNF195,
ATXN2L, CDKAL1, NLRP4, HNRNPAB, CDIN1, CENPF, SH3PXD2B, SCYL2, POLG2, IFT52, KIF4A, CCNB1IP1, AURKB, METTL3, TCTN3, MDK, SARNP, NKIRAS2, FNBP1L, MRPL11, PCNA, OSGEPL1, BFAR, SMOX, SNX6,
NPHP3, CHCHD3, COPB1, SMC6, PAN3, NUP153, ADAMTS7, VEZF1, ZBTB5, PYDC1, ARID1A, FIGN, GNB4, DBF4, PARD6G, GLT8D1, HNRNPH1, AP3M1, C2orf68, ZNF518B, NUP205, BAZ2A, NEIL3, VANGL2, H3-3B,
TMEM43, WDR62, WDFY1, CTNND1, CNTRL, CFAP97, RBM6, GLDC, VRK1, CCNA2, KLHL9, RBM15B, MTNAP1, PPP2R3A

Study: GSE224096
